CPC006 NCIH508 6H-hli 373-10.0
Homo sapiens, Enrichr library LINCS L1000 Chem Pert

Set type: genes differentially expressed after treatment with a drug or compound
Resource: https://clue.io/

Up-regulated or higher (59):
- SPIDR (scaffold protein involved in DNA repair)
- ITIH4 (inter-alpha-trypsin inhibitor heavy chain 4)
- HHLA1 (HHLA1 neighbor of OC90)
- KLHL20 (kelch like family member 20)
- ZNF83 (zinc finger protein 83)
- KCND2 (potassium voltage-gated channel subfamily D member 2)
- CAMK2B (calcium/calmodulin dependent protein kinase II beta)
- CCND2 (cyclin D2)
- IGFALS (insulin like growth factor binding protein acid labile subunit)
- SHTN1 (shootin 1)
- P2RY13 (purinergic receptor P2Y13)
- CYP1A2 (cytochrome P450 family 1 subfamily A member 2)
- RADX (RPA1 related single stranded DNA binding protein, X-linked)
- ULK2 (unc-51 like autophagy activating kinase 2)
- B9D2 (B9 domain containing 2)
- DPM3 (dolichyl-phosphate mannosyltransferase subunit 3, regulatory)
- HNRNPA3 (heterogeneous nuclear ribonucleoprotein A3)
- PTMA (prothymosin alpha)
- ADCY9 (adenylate cyclase 9)
- ATOSB (atos homolog B)
- HACD3 (3-hydroxyacyl-CoA dehydratase 3)
- C11orf71 (chromosome 11 open reading frame 71)
- CSK (C-terminal Src kinase)
- CPSF7 (cleavage and polyadenylation specific factor 7)
- KDM6A (lysine demethylase 6A)
- UCP3 (uncoupling protein 3)
- SLCO5A1 (solute carrier organic anion transporter family member 5A1)
- IL22RA1 (interleukin 22 receptor subunit alpha 1)
- CCDC59 (coiled-coil domain containing 59)
- C1orf56 (chromosome 1 open reading frame 56)
- C6orf120 (chromosome 6 open reading frame 120)
- DPT (dermatopontin)
- PPFIBP2 (PPFIB scaffold protein 2)
- EID1 (EP300 interacting inhibitor of differentiation 1)
- ASAP2 (ArfGAP with SH3 domain, ankyrin repeat and PH domain 2)
- IER3IP1 (immediate early response 3 interacting protein 1)
- NR3C1 (nuclear receptor subfamily 3 group C member 1)
- ETAA1 (ETAA1 activator of ATR kinase)
- DTX2 (deltex E3 ubiquitin ligase 2)
- PTPN22 (protein tyrosine phosphatase non-receptor type 22)
- ACSBG1 (acyl-CoA synthetase bubblegum family member 1)
- DBI (diazepam binding inhibitor, acyl-CoA binding protein)
- ZKSCAN4 (zinc finger with KRAB and SCAN domains 4)
- VAMP1 (vesicle associated membrane protein 1)
- ZNF512B (zinc finger protein 512B)
- NR3C2 (nuclear receptor subfamily 3 group C member 2)
- IFT81 (intraflagellar transport 81)
- YIPF1 (Yip1 domain family member 1)
- PPIA (peptidylprolyl isomerase A)
- CCL17 (C-C motif chemokine ligand 17)
- FERMT2 (FERM domain containing kindlin 2)
- MOG (myelin oligodendrocyte glycoprotein)
- NKAPD1 (NKAP domain containing 1)
- GZMK (granzyme K)
- ZNF821 (zinc finger protein 821)
- HUS1 (HUS1 checkpoint clamp component)
- PRCP (prolylcarboxypeptidase)
- ATP6V0A1 (ATPase H+ transporting V0 subunit a1)
- JUN (Jun proto-oncogene, AP-1 transcription factor subunit)

Down-regulated or lower (148):
- AASS (aminoadipate-semialdehyde synthase)
- ABCA5 (ATP binding cassette subfamily A member 5)
- ABCD2 (ATP binding cassette subfamily D member 2)
- ABHD2 (abhydrolase domain containing 2, acylglycerol lipase)
- ACADL (acyl-CoA dehydrogenase long chain)
- ACAT1 (acetyl-CoA acetyltransferase 1)
- ACTL7A (actin like 7A)
- ADCY10 (adenylate cyclase 10)
- ADH5 (alcohol dehydrogenase 5 (class III), chi polypeptide)
- ADRB3 (adrenoceptor beta 3)
- ALOX5AP (arachidonate 5-lipoxygenase activating protein)
- ALX3 (ALX homeobox 3)
- AMDHD2 (amidohydrolase domain containing 2)
- ANGPTL2 (angiopoietin like 2)
- ANK1 (ankyrin 1)
- ANO2 (anoctamin 2)
- AP3S2 (adaptor related protein complex 3 subunit sigma 2)
- APMAP (adipocyte plasma membrane associated protein)
- AQP4 (aquaporin 4)
- ARF6 (ARF GTPase 6)
- ARG2 (arginase 2)
- ARHGAP35 (Rho GTPase activating protein 35)
- ARID3B (AT-rich interaction domain 3B)
- ARID5B (AT-rich interaction domain 5B)
- ARL6IP4 (ARF like GTPase 6 interacting protein 4)
- ARPC2 (actin related protein 2/3 complex subunit 2)
- ASMT (acetylserotonin O-methyltransferase)
- ASMTL-AS1 (ASMTL antisense RNA 1)
- ATP2B4 (ATPase plasma membrane Ca2+ transporting 4)
- ATP9A (ATPase phospholipid transporting 9A)
- ATXN7L1 (ataxin 7 like 1)
- AUP1 (AUP1 lipid droplet regulating VLDL assembly factor)
- BFAR (bifunctional apoptosis regulator)
- BNIP3L (BCL2 interacting protein 3 like)
- C3 (complement C3)
- C6orf120 (chromosome 6 open reading frame 120)
- CA12 (carbonic anhydrase 12)
- CA4 (carbonic anhydrase 4)
- CACNA1I (calcium voltage-gated channel subunit alpha1 I)
- CADM4 (cell adhesion molecule 4)
- CARMIL1 (capping protein regulator and myosin 1 linker 1)
- CCDC33 (coiled-coil domain containing 33)
- CCDC40 (coiled-coil domain 40 molecular ruler complex subunit)
- CCHCR1 (coiled-coil alpha-helical rod protein 1)
- CCN2 (cellular communication network factor 2)
- CCND3 (cyclin D3)
- CCR9 (C-C motif chemokine receptor 9)
- CD44 (CD44 molecule (IN blood group))
- CD7 (CD7 molecule)
- CDC14B (cell division cycle 14B)
- CEBPA (CCAAT enhancer binding protein alpha)
- CEP83 (centrosomal protein 83)
- CHD3 (chromodomain helicase DNA binding protein 3)
- CHRNA5 (cholinergic receptor nicotinic alpha 5 subunit)
- CHRNG (cholinergic receptor nicotinic gamma subunit)
- CHTOP (chromatin target of PRMT1)
- CLK4 (CDC like kinase 4)
- COL9A1 (collagen type IX alpha 1 chain)
- COL9A2 (collagen type IX alpha 2 chain)
- CRBN (cereblon)
- CTF1 (cardiotrophin 1)
- CYLD (CYLD lysine 63 deubiquitinase)
- CYRIA (CYFIP related Rac1 interactor A)
- DAP (death associated protein)
- DKK3 (dickkopf Wnt signaling pathway inhibitor 3)
- DLEC1 (DLEC1 cilia and flagella associated protein)
- DOC2B (double C2 domain beta)
- DPP6 (dipeptidyl peptidase like 6)
- EDNRB (endothelin receptor type B)
- EED (embryonic ectoderm development)
- EGFR (epidermal growth factor receptor)
- EHD1 (EH domain containing 1)
- ELK4 (ETS transcription factor ELK4)
- EML3 (EMAP like 3)
- ENPP1 (ectonucleotide pyrophosphatase/phosphodiesterase 1)
- ESR1 (estrogen receptor 1)
- ESS2 (ess-2 spliceosome associated protein)
- FAM149B1 (family with sequence similarity 149 member B1)
- FAM153A (family with sequence similarity 153 member A)
- FBXO38 (F-box protein 38)
- FGFR2 (fibroblast growth factor receptor 2)
- FKSG49 (hepatocellular carcinoma-associated antigen HCA25b)
- FOXG1 (forkhead box G1)
- FUBP3 (far upstream element binding protein 3)
- GAPDH (glyceraldehyde-3-phosphate dehydrogenase)
- GATA3 (GATA binding protein 3)
- GNA12 (G protein subunit alpha 12)
- GOSR1 (golgi SNAP receptor complex member 1)
- GRB10 (growth factor receptor bound protein 10)
- GTF2IRD1 (GTF2I repeat domain containing 1)
- GTF3C5 (general transcription factor IIIC subunit 5)
- H3C12 (H3 clustered histone 12)
- HAND2 (heart and neural crest derivatives expressed 2)
- HDAC6 (histone deacetylase 6)
- HDC (histidine decarboxylase)
- HDGFL3 (HDGF like 3)
- HIKESHI (heat shock protein nuclear import factor hikeshi)
- HLA-C (major histocompatibility complex, class I, C)
- HLA-DRA (major histocompatibility complex, class II, DR alpha)
- HSF1 (heat shock transcription factor 1)
- ICAM3 (intercellular adhesion molecule 3)
- IGFBP1 (insulin like growth factor binding protein 1)
- ISOC1 (isochorismatase domain containing 1)
- JADE2 (jade family PHD finger 2)
- JMJD6 (jumonji domain containing 6, arginine demethylase and lysine hydroxylase)
- JPT2 (Jupiter microtubule associated homolog 2)
- KAT6A (lysine acetyltransferase 6A)
- KIF5C (kinesin family member 5C)
- KLHL21 (kelch like family member 21)
- KXD1 (KxDL motif containing 1)
- LHX1 (LIM homeobox 1)
- LIPA (lipase A, lysosomal acid type)
- MAP2K5 (mitogen-activated protein kinase kinase 5)
- MAPKAPK2 (MAPK activated protein kinase 2)
- MFSD1 (major facilitator superfamily domain containing 1)
- NALF2 (NALCN channel auxiliary factor 2)
- NNT (nicotinamide nucleotide transhydrogenase)
- NPRL2 (NPR2 like, GATOR1 complex subunit)
- NUS1P3 (NUS1 pseudogene 3)
- OXA1L (OXA1L mitochondrial inner membrane insertase)
- PFKL (phosphofructokinase, liver type)
- PLAAT1 (phospholipase A and acyltransferase 1)
- PLSCR3 (phospholipid scramblase 3)
- PSMD2 (proteasome 26S subunit ubiquitin receptor, non-ATPase 2)
- RAP1GAP (RAP1 GTPase activating protein)
- RASGRF1 (Ras protein specific guanine nucleotide releasing factor 1)
- RECK (reversion inducing cysteine rich protein with kazal motifs)
- RFC2 (replication factor C subunit 2)
- RNH1 (ribonuclease/angiogenin inhibitor 1)
- SGCB (sarcoglycan beta)
- SH3BP5 (SH3 domain binding protein 5)
- SLC19A4P (solute carrier family 19 member 4, pseudogene)
- SLC25A14 (solute carrier family 25 member 14)
- SLC52A1 (solute carrier family 52 member 1)
- SMNDC1 (survival motor neuron domain containing 1)
- SORBS3 (sorbin and SH3 domain containing 3)
- SOX11 (SRY-box transcription factor 11)
- SQOR (sulfide quinone oxidoreductase)
- STAT3 (signal transducer and activator of transcription 3)
- STUB1 (STIP1 homology and U-box containing protein 1)
- TASOR2 (transcription activation suppressor family member 2)
- TCERG1 (transcription elongation regulator 1)
- TMEM230 (transmembrane protein 230)
- TP53BP1 (tumor protein p53 binding protein 1)
- USP14 (ubiquitin specific peptidase 14)
- XPNPEP2 (X-prolyl aminopeptidase 2)
- ZNF586 (zinc finger protein 586)
- ZSWIM1 (zinc finger SWIM-type containing 1)
